Organism: Homo sapiens
Source: Enrichr library LINCS L1000 Chem Pert
Set type: genes differentially expressed after treatment with a drug or compound
Resource: https://clue.io/

Up-regulated or higher (81):
BAX, DCAF11, AP1S1, ITGA4, AKR1C2, ASL, EI24, INKA2, CCND2, CAMK2B, NEU2, GRB10, ASIP, BIRC5, ATXN1, ODR4, C1QB, PPIG, LONP2, DNMT3L, TMEM97, BCL7C, KDM5A, MIIP, MAPKAPK2,
AURKA, KIF15, H2BC4, RAD50, DPM2, CAPN10, ATP6V0A1, PLPBP, MTF2, PPP4C, TCP11L1, CFH, F8, HDAC6, ADCYAP1, MFNG, CDKN2A, COPS7B, DYRK2, ACTB, SLC35B1, PSMG1, ETV2, KCNH6, ATXN2L,
FYN, P4HA2, CCND1, SZRD1, CDC5L, NABP1, EDEM3, CYP2U1, CACNA1D, FGA, ANKRA2, CCHCR1, APOE, TAF1A, ISYNA1, TBC1D1, KDM6A, RSU1, CAPN9, NSUN5, GATA4, LAP3, CNPY3, COPS8, CA5BP1,
OR1D2, C1orf116, LHFPL6, CA4, AOX1, PNP

Down-regulated or lower (66):
ABHD2, ACSBG1, ACTR5, ADGRB1, AKT1, AKT3, ALDH3B1, ALMS1, ANAPC5, APOOL, ARHGAP28, ATF1, ATP6V1D, B3GALT1, BAHD1, BMP7, CALHM2, CALM1, CD209, CDKL5, CDKN2D, CHAT, CHD4, CHRNA3, COMT,
CSH1, CYP1A1, DAXX, DDX18, DEGS1, DENR, DMAC2, DNASE2, EED, FBLN2, GAPDH, GPAA1, GPD2, H3C11, HNRNPH3, IKBKB, JMJD6, KNG1, LMX1B, LPGAT1, MAP2K7, MVB12B, MYBL2, MYL9, NNT,
NPRL3, POLG2, PTPRC, RPN1, RRN3, RUVBL1, SCRN1, SHC1, SOS2, STAT5B, TM4SF1, TMEM267, TOP2A, TOX4, UBE3C, VIPAS39

Gene set: CPC008 PC3 24H-ncgc00165199-01-10.0
